Organism: Homo sapiens
Source: Harmonizome dataset Tahoe Therapeutics Tahoe 100M Perturbation Atlas
Set type: drug perturbation
Association: gene-drug perturbation associations by differential expression of gene following drug perturbation
Measurement: gene expression by RNA-seq

Increased expression (100):
DSPP, RNF213, MACC1, HSPA5, KRT17, FNDC3B, HYOU1, EXT1, ST14, GFPT1, PTPRK, DNAJC3, LPP, WARS1, AHR, SAMD12, SEL1L, PRSS3, APLP2, GOLGB1, TJP1, PDIA4, ESRP1, MYH9, CTNND1,
STK24, HERPUD1, MYOF, DLG1, CADPS2, PRELID2, ATXN1, TRIM2, CALR, TMEM45B, CTNNA1, KMT2C, ALPK1, CNOT1, PPP1R15A, TRIM31, MGAM2, KDM6A, EXOC6B, COG5, CASK, RALGAPA2, ZFAND3, EZR, SEC24D,
MON2, CEMIP2, PGM3, COG6, NFE2L1, DNAJB11, RUNX1, UMAD1, ANXA11, NEDD4L, MECOM, SEC31A, ZBTB20, AKAP9, MUC13, SHROOM3, NBAS, TES, AHNAK, PNPLA8, ERP44, SPATS2L, ARL15, ALCAM, HUWE1,
SLC25A36, IRF1, NEK7, SLFN5, FNDC3A, INPP4B, DDX60, KRT19, PIP5K1B, MTHFD2, CLINT1, RBM39, EEF1A1, SEC23B, RAB11FIP1, MYH14, MAGT1, BRD2, CAMK2D, MAP3K13, MUC4, PCBP2, SLCO1B3-SLCO1B7, NAMPT, GOLGA4

Decreased expression (100):
- CEMIP (cell migration inducing hyaluronidase 1)
- MAML2 (mastermind like transcriptional coactivator 2)
- GMDS (GDP-mannose 4,6-dehydratase)
- TMSB10 (thymosin beta 10)
- NPSR1 (neuropeptide S receptor 1)
- HSP90AA1 (heat shock protein 90 alpha family class A member 1)
- FAT1 (FAT atypical cadherin 1)
- ATP1B1 (ATPase Na+/K+ transporting subunit beta 1)
- PTMA (prothymosin alpha)
- CDK6 (cyclin dependent kinase 6)
- EHBP1 (EH domain binding protein 1)
- ABCC3 (ATP binding cassette subfamily C member 3)
- ITGA6 (integrin subunit alpha 6)
- ASPH (aspartate beta-hydroxylase)
- EEPD1 (endonuclease/exonuclease/phosphatase family domain containing 1)
- TPT1 (tumor protein, translationally-controlled 1)
- S100A6 (S100 calcium binding protein A6)
- CEACAM6 (CEA cell adhesion molecule 6)
- RPS6 (ribosomal protein S6)
- FLNB (filamin B)
- GAPDH (glyceraldehyde-3-phosphate dehydrogenase)
- ITGA2 (integrin subunit alpha 2)
- CEACAM5 (CEA cell adhesion molecule 5)
- BACE2 (beta-secretase 2)
- PTPN12 (protein tyrosine phosphatase non-receptor type 12)
- KRT18 (keratin 18)
- TNIK (TRAF2 and NCK interacting kinase)
- PGK1 (phosphoglycerate kinase 1)
- ANXA2 (annexin A2)
- TMC5 (transmembrane channel like 5)
- HSD17B12 (hydroxysteroid 17-beta dehydrogenase 12)
- LOC112694756 (uncharaterized LOC112694756)
- SLC38A1 (solute carrier family 38 member 1)
- RPL35A (ribosomal protein L35a)
- EMP1 (epithelial membrane protein 1)
- RPL23 (ribosomal protein L23)
- BCL2L1 (BCL2 like 1)
- ITGB4 (integrin subunit beta 4)
- HSPD1 (heat shock protein family D (Hsp60) member 1)
- LCN2 (lipocalin 2)
- S100A10 (S100 calcium binding protein A10)
- UBASH3B (ubiquitin associated and SH3 domain containing B)
- WWC1 (WW and C2 domain containing 1)
- CCND1 (cyclin D1)
- DEK (DEK proto-oncogene)
- SLC2A1 (solute carrier family 2 member 1)
- PKM (pyruvate kinase M1/2)
- ASAP2 (ArfGAP with SH3 domain, ankyrin repeat and PH domain 2)
- SHB (SH2 domain containing adaptor protein B)
- IMMP2L (inner mitochondrial membrane peptidase subunit 2)
- DLC1 (DLC1 Rho GTPase activating protein)
- ATF5 (activating transcription factor 5)
- TMEM123 (transmembrane protein 123)
- RPL26 (ribosomal protein L26)
- AUTS2 (activator of transcription and developmental regulator AUTS2)
- TM4SF1 (transmembrane 4 L six family member 1)
- SULF2 (sulfatase 2)
- IL1RAP (interleukin 1 receptor accessory protein)
- BAIAP2L1 (BAR/IMD domain containing adaptor protein 2 like 1)
- SOX4 (SRY-box transcription factor 4)
- ENO1 (enolase 1)
- FTL (ferritin light chain)
- SERPINB1 (serpin family B member 1)
- RPS19 (ribosomal protein S19)
- KRT8 (keratin 8)
- YAP1 (Yes1 associated transcriptional regulator)
- LMO7 (LIM domain 7)
- ONECUT3 (one cut homeobox 3)
- AGR2 (anterior gradient 2, protein disulphide isomerase family member)
- RPLP1 (ribosomal protein lateral stalk subunit P1)
- PPARG (peroxisome proliferator activated receptor gamma)
- PRKDC (protein kinase, DNA-activated, catalytic subunit)
- ZMYND8 (zinc finger MYND-type containing 8)
- TPM4 (tropomyosin 4)
- RPS8 (ribosomal protein S8)
- RPL36A (ribosomal protein L36a)
- AOPEP (aminopeptidase O (putative))
- LRP5 (LDL receptor related protein 5)
- S100A11 (S100 calcium binding protein A11)
- LMNA (lamin A/C)
- HMGB1 (high mobility group box 1)
- HSP90AB1 (heat shock protein 90 alpha family class B member 1)
- CD46 (CD46 molecule)
- RPS16 (ribosomal protein S16)
- TGFBR2 (transforming growth factor beta receptor 2)
- KPNB1 (karyopherin subunit beta 1)
- SET (SET nuclear proto-oncogene)
- RPS21 (ribosomal protein S21)
- RPS24 (ribosomal protein S24)
- RNF43 (ring finger protein 43)
- DYNLT3 (dynein light chain Tctex-type 3)
- KHDRBS1 (KH RNA binding domain containing, signal transduction associated 1)
- PTPRN2 (protein tyrosine phosphatase receptor type N2)
- OSBPL10 (oxysterol binding protein like 10)
- RPS3 (ribosomal protein S3)
- HMGA1 (high mobility group AT-hook 1)
- RAI1 (retinoic acid induced 1)
- LRRFIP1 (LRR binding FLII interacting protein 1)
- MED13 (mediator complex subunit 13)
- ABHD2 (abhydrolase domain containing 2, acylglycerol lipase)

Gene set: Trametinib (DMSO_KATO III
Trametinib (DMSO perturbation in KATO III cell line (Tahoe Therapeutics)
